# AB-09-EA37_1uM

Organism: Homo sapiens
Source: Harmonizome dataset NIBR DRUG-seq U2OS MoA Box Gene Expression Profiles
Set type: drug perturbation
Association: gene-drug perturbation associations by differential expression of gene following drug perturbation
Measurement: gene expression by RNA-seq

Dose=1uM (Novartis)

Increased expression (7):
RPS29, ALDH7A1, TRMT112, GNG5, SLC48A1, CLDN6, EIF3F

Decreased expression (11):
- KREMEN2 (kringle containing transmembrane protein 2)
- GABARAP (GABA type A receptor-associated protein)
- ARF5 (ARF GTPase 5)
- ASF1A (anti-silencing function 1A histone chaperone)
- EPN1 (epsin 1)
- RTKN2 (rhotekin 2)
- A1BG (alpha-1-B glycoprotein)
- UBTD2 (ubiquitin domain containing 2)
- TJAP1 (tight junction associated protein 1)
- TRADD (TNFRSF1A associated via death domain)
- CDK2AP2 (cyclin dependent kinase 2 associated protein 2)
